Organism: Homo sapiens
Source: Enrichr library LINCS L1000 Chem Pert
Set type: genes differentially expressed after treatment with a drug or compound
Resource: https://clue.io/

Up-regulated or higher (58):
ABCE1 NTRK2 RENBP LRPAP1 CACNB1 TMEM161A PSORS1C2 LGALS8 ZNF407 GABPB1 FTSJ1 KBTBD2 ABCA1 IL16 PNLIPRP2 OPRM1 H4C4 IQSEC3 YME1L1 RIPOR1 CRTAP ITGA4 CTNNAL1 TMT1A GCLC
DNMT1 SLC26A1 POLD4 CHD8 LAMB4 KAZALD1 GMFB CDKN2A FAM234B CDC14B NQO2 HNRNPH2 OR10J1 COPS7B SFRP1 PKLR KAT8 AAK1 CYP1A2 OSBPL7 TBC1D1 ABAT L1CAM ADRA1A ATN1
RREB1 LAMP2 ATG3 PMS2P5 ITCH TM4SF1 ADAP1 IL6ST

Down-regulated or lower (40):
- AP3S2 (adaptor related protein complex 3 subunit sigma 2)
- CYLD (CYLD lysine 63 deubiquitinase)
- ARID1A (AT-rich interaction domain 1A)
- ATXN10 (ataxin 10)
- RFNG (RFNG O-fucosylpeptide 3-beta-N-acetylglucosaminyltransferase)
- C1orf21 (chromosome 1 open reading frame 21)
- COL8A1 (collagen type VIII alpha 1 chain)
- FZD1 (frizzled class receptor 1)
- PHKB (phosphorylase kinase regulatory subunit beta)
- DLEC1 (DLEC1 cilia and flagella associated protein)
- KIF18B (kinesin family member 18B)
- BABAM2 (BRISC and BRCA1 A complex member 2)
- NTRK2 (neurotrophic receptor tyrosine kinase 2)
- CENPM (centromere protein M)
- BCAT2 (branched chain amino acid transaminase 2)
- DPYD (dihydropyrimidine dehydrogenase)
- ACRV1 (acrosomal vesicle protein 1)
- ZNF862 (zinc finger protein 862)
- CLDN7 (claudin 7)
- CACYBP (calcyclin binding protein)
- ZNF91 (zinc finger protein 91)
- ATF4 (activating transcription factor 4)
- ZNF83 (zinc finger protein 83)
- STAMBP (STAM binding protein)
- ZSCAN2 (zinc finger and SCAN domain containing 2)
- CEBPE (CCAAT enhancer binding protein epsilon)
- ZSCAN18 (zinc finger and SCAN domain containing 18)
- EMC7 (ER membrane protein complex subunit 7)
- DHRS2 (dehydrogenase/reductase 2)
- EPB41L1 (erythrocyte membrane protein band 4.1 like 1)
- AKR1C1 (aldo-keto reductase family 1 member C1)
- CSHL1 (chorionic somatomammotropin hormone like 1)
- MYDGF (myeloid derived growth factor)
- ZNF821 (zinc finger protein 821)
- EHD2 (EH domain containing 2)
- GATA3 (GATA binding protein 3)
- HPCAL4 (hippocalcin like 4)
- RAB27A (RAB27A, member RAS oncogene family)
- ETHE1 (ETHE1 persulfide dioxygenase)
- BCL7A (BAF chromatin remodeling complex subunit BCL7A)

Set: CPC003 HCC515 24H-flucloxacillin sodium-10.0
